# Riluzole hydrochloride_NCI-H1573

Organism: Homo sapiens
Source: Harmonizome dataset Tahoe Therapeutics Tahoe 100M Perturbation Atlas
Set type: drug perturbation
Association: gene-drug perturbation associations by differential expression of gene following drug perturbation
Measurement: gene expression by RNA-seq

Riluzole hydrochloride perturbation in NCI-H1573 cell line (Tahoe Therapeutics)

Increased expression (100):
LOC112694756, GRAMD1B, MT2A, TMSB10, HSP90B1, MYH9, SRRM2, SEC61G, FTH1, KRT18, EGR1, LDHA, RPL35A, TNIP1, BCAR3, PLEC, PM20D1, FTL, AREG, ELL2, YBX3, RPS3, ANKRD11, CEACAM5, STC1,
ARGLU1, ENO1, HYOU1, KRT8, NR4A1, HSPA8, SON, ACTG1, RPLP1, CYP24A1, EEF2, TES, HNRNPA2B1, RPL3, AKAP12, S100P, LAMA4, SEMA3C, RPL11, CALR, RPL37, B2M, MSN, CALM1, PTMA,
HLA-B, MT1X, LMO7, KMT2D, ITGB1, CIB1, TPT1, CEMIP, LANCL2, RPL37A, NFKBIZ, MAGEA4, RHOV, BMP6, EPAS1, TRAPPC9, DOCK5, GPRC5A, ATP2B1, IGFBP3, MAP4K4, SLTM, RPS27, GUK1, MPRIP,
STEAP3, SDC1, EXT1, EZR, SRP14, ZNF185, SF3B1, SEPTIN2, RNF213, MORF4L2, ATP1B3, TPI1, MCL1, RPLP0, RPS17, ACTN1, RPL23, RPS25, PGK1, RPL12, SAMD4A, NTSR1, OSTC, RPS19, HNRNPH1

Decreased expression (100):
ERO1A EGFR LRP1B PTPRM AKR1C1 CAV1 NAMPT PTGS2 GAPDH SOD2 HERC4 CEACAM6 TMEM165 CCND1 USP34 PTPN12 RICTOR MCTP1 ANKRD12 FNDC3B PATJ ATP1B1 NRIP1 KMT2E SPAG9
H1-0 SCD ARHGAP32 PTPRJ RBPJ WASF2 ABLIM1 USP53 EFNA5 PHLDA1 EGLN3 MKI67 GSK3B BIRC6 SLMAP OSMR ARID2 SBF2 EHBP1 BRWD1 TMTC2 ZNF638 KDM2A BIRC3 TAS2R14
PAPOLA JMJD1C ANXA2 ANKRD10 AHNAK RIN2 RNF145 ASH1L GCLC ARID4B WDR45B RAB10 RAP1B MARK3 SLC7A11 GBE1 ZMYM2 FNIP1 ECT2 TRAF3 ARHGAP26 ZC3H11A NF1 NFE2L2 RUNX1
RPS6KA3 RASA2 NABP1 TBC1D8 MBD5 PARP14 BRIP1 SEC31A LAMC2 FHIP1A TPD52 TNS3 GPATCH2L STRN3 MCU IGFBP5 TLK1 CYFIP1 NGLY1 CDC73 MAML2 UVRAG CDCP1 MARF1 CNOT1
